Organism: Homo sapiens
Source: CM4AI KOLF21J CRISPRi Gene Perturbation Atlas, Harmonizome

Up-regulated genes (253):
ABCA10 ACSM2A ACTL8 ADGRG1 ADGRG3 ADORA2A AFF1 AGTR1 AKAIN1 ALDH3B1 ALOX15 AMH ANGPTL5 APLNR AQP7 ARHGAP20 ARHGEF15 ARHGEF4 ARPIN ASCL1 ATN1 AURKAIP1 AZIN2 BEX4 BLZF1
BTLA C22orf39 C8orf89 CALR3 CCDC33 CCNO CCNP CD300E CD300LF CD38 CDH17 CDH3 CDHR5 CDKN1A CEMIP2 CFAP107 CFAP70 CHRFAM7A CHRNA3 CITED4 CLDN14 CLDN9 CMKLR2 CNOT12 COG7
COL11A2 COX20 CRABP2 CREB1 CSPP1 CXCL2 CYP21A2 DCUN1D5 DEFB108B DHX8 DLK1 DLL3 DLX3 DMP1 DNAJC9 DRC3 DUSP16 EIF4B EIF5A2 EPGN ERICH1 FATE1 FBXL18 FERRY3 FGF5
FNDC1 FNDC7 FRG2C GALR3 GDNF GJB5 GLOD5 GLYCTK GNMT GPC4 GPR101 GPR55 GPR61 GSTA2 GTF2H2 GUCY2F GXYLT1 H2AC1 H2BC14 H2BK1 HAVCR1 HEBP2 HEXIM1 HNRNPL HSP90AB1
IL40 IPO7 IRF5 ISLR ITGAD KANK4 KCNA5 KCNK15 KEAP1 KLK14 KPNB1 LAMP3 LCA5L LDHD LECT2 LHFPL1 LIG1 LIPK LPAR5 LRRC37A3 LRRC71 LRRTM1 LTV1 LY6K LYVE1
LYZ MAP2K3 MAPK8IP2 MAPRE2 MARF1 MDN1 MEIOC MMP21 MRC1 MUC13 MYL3 MYLK2 NAA11 NCF1 NKPD1 NOL4 NPBWR1 NPIPA2 NR1I3 NRN1 NTRK1 OCSTAMP OPRK1 OR56A4 OTOF
PAQR7 PCBP2 PCDH12 PCDHA11 PCDHB4 PDGFRA PEAR1 PERM1 PEX6 PHOSPHO1 PIMREG PLA2G4E PLBD1 PLEKHG7 POU2AF3 PPP1R3A PPP1R7 PRB2 PROX2 PRR12 PSAP PSD2 PSMA8 PTGER3 PTPN14
PXT1 R3HDML RAD51AP2 RAET1E RAET1G RAI1 REELD1 RPS6KB2 RRAD S100Z SCAF4 SERPINA5 SGCG SH3GLB1 SHC4 SIX6 SLC16A11 SLC22A24 SLC25A38 SLC2A7 SLC34A3 SLC6A1 SLC6A18 SLC9A3 SMLR1
SPAAR SPDYC SPDYE11 SPINK13 STAB1 STAT5B STK31 STPG4 SVEP1 SYNC TBC1D17 TBC1D26 TECTB TEX36 TLE7 TM4SF20 TMEM132D TMEM156 TMEM176B TMEM204 TMEM88 TMSB15C TNFRSF10C TNFRSF13B TNFRSF17
TNIP3 TRAFD1 TRIAP1 TRIM50 TRIM72 TSLP TSPAN32 TSSK1B TTLL2 TYR UBXN10 UNC50 USP50 VSIR WDR26 WDR59 WSCD1 WT1 XIAP XTBD1 XYLT1 ZAR1L ZDHHC8 ZNF234 ZNF470
ZNF582 ZNF608 ZNF75A

Silenced gene: ZNF133
